Organism: Homo sapiens
Source: Enrichr library Kinase Perturbations from GEO
Set type: genes differentially expressed after knockdown, knockout, mutation or overexpression of the named gene
Resource: http://www.ncbi.nlm.nih.gov/geo/

Up-regulated or higher (300):
RALYL, PSMC1, MTA3, ATP6V1E1, VPS13A, KLK12, CRIPT, HPN, GPANK1, PMS2, MTCH1, IL1A, GCM1, ENPP4, DNAJC21, MICU3, TRIM2, LRRC63, ADAM20, POP1, TMPRSS3, RPRD2, CRYBG2, BRCA1, CLSTN2,
IL1RAPL1, RABEPK, TJAP1, AVL9, PCDH10, C12orf71, BCAN, ACER3, KPRP, PLA2G4C, SNX19, HHIPL1, SMIM12, PAX5, DDX19B, NFKBID, NDST3, ESR1, ORC2, NUP155, DPH7, CRTC1, GEMIN7, SMC2, SLC38A9,
NASP, ARL13A, S100A5, TCF12, TTC5, EIF3B, GAS2, AP1S1, ZKSCAN1, SH3GL3, ADORA3, CD160, ZNF646, HAPLN1, POLR2B, TSPYL2, CHMP2A, ADAMTS4, OCRL, SRXN1, LEKR1, RRAGC, RNPEPL1, LY9, ACBD5,
ALPP, LACTBL1, LYPD6, C2orf80, SC5D, SLC14A2, RHCG, DUS4L, OR52A1, GDF9, FTCD, CWH43, MYPOP, OSGIN2, AGMAT, RNF149, SARM1, IL21R, AJM1, SLCO1B3, SIAH1, LHX2, MBL2, CDKN2AIP, CES5A,
CFAP20DC, SF3B6, CCDC39, CSF3, BMAL1, RAB38, ATP13A4, NR1I3, ABL1, PSPC1, SCYL3, TMEM179B, TYRP1, ZBBX, RDH12, PSORS1C2, ESS2, PPME1, FAM181B, GDF3, EIF6, LOC101928761, G3BP2, DNAJC19, TCERG1L,
MGAT1, NRN1L, FAT2, METTL8, KBTBD8, PSMB4, EXO1, SLC7A5, TMEM132D, MID1, PRSS41, HPCA, LDHAL6B, ELAVL1, NFE2L1, MYT1, ONECUT2, RNF220, AQP6, KIF3B, PIANP, LHFPL4, RDH16, SRPK1, LRRC28,
SLC30A9, BORCS5, RPL38, FBXO43, POLR2F, TRAPPC11, RHOA, ZAP70, IL13, EIF3H, PRRT3, UBE2E2, ADO, AHNAK, ALOXE3, ITGA4, TMEM217, DEMA1, NECAB3, MSH3, CBLC, DERA, TMEM50B, NEK6, TXNDC9,
IFT22, ZBTB40, NEUROG2, METTL25B, DGKA, GNB1, LRRIQ4, FBXO44, GABARAPL2, NOTCH4, ASB1, PEF1, TSLIG3C, UPF3B, PNLIPRP1, TRAPPC14, PAX1, RBM14, ATP2C1, DUSP15, CLNK, NXNL2, UBC, GPR132, ARL2,
TXNRD1, STPG1, ATP6V0B, VAMP8, CRB1, CSDE1, CAPNS1, GPR162, RTBDN, NAPG, SORCS1, TAFA3, LY6G6C, ARMH2, SNX25, PMP2, SPA17, RBM4B, INTS14, NSFL1C, PSMD6, EIF3L, SMPD1, PIWIL4, MAP2K1,
SAMD10, KIF24, AGO4, EIF3I, NUDT17, GABRB2, STAU1, FRRS1L, KIF12, DEF8, IDO2, ZNF334, SACK1H, XPO7, IKZF4, SPTBN2, PDZD11, NANOS1, PCF11, GRIK3, FBXW2, TGM3, SIMC1, DECR2, FAU,
SUGP1, CALCR, LYPD3, TRMT6, PIK3CA, C2CD5, KMT5B, PGAP6, FANCC, FTSJ1, CEBPZ, TGFBRAP1, DHDDS, RGS17, KCNJ1, SLC4A8, LRRC26, POLR2M, GGT5, AMBN, ARL6IP1, JADE3, MLXIP, RSL24D1, ATP6V1H,
TMEM72, RSPH4A, RPL24, TMEM151A, RGN, PIP, SLC9A4, MBOAT1, ABHD17A, CCBE1, CUL1, PSMC3IP, F2, C18orf32, DPYSL4, PRLR, MOGAT2, SURF1, CHFR, DUSP12, CD244, CAPN15, PRR16, WDR46, SMARCC2

Down-regulated or lower (300):
AAGAB ABCC10 ABCC6 ACTRT2 ACY1 ADAMTS5 ADGRD1 AFMID AGXT2 AJAP1 AKAP13 AKNA ANKRA2 ANKRD10 ANKRD49 ANO9 ANPEP ARAP1 ARFGAP1 ARFGEF1 ARHGEF1 ARL15 ARL5B ASAH2 ASPH
ASS1 ASXL3 ATF1 ATG16L1 ATP11A ATP13A5 ATP6V1C2 ATPSCKMT ATXN7L1 BAP1 BCL2L15 BCR BLOC1S6 CACNA2D4 CARD10 CARD11 CASP3 CAV2 CBX1 CBX3 CCDC116 CCDC166 CCDC93 CCM2 CCM2L
CCNY CD55 CDC14B CDC16 CDK2 CDK2AP1 CENPP CFTR CGNL1 CHP2 CHRNA4 CIART CLHC1 CLVS1 COL23A1 COPS8 COTL1 CPEB3 CRHR1 CRYBA2 CSMD1 CSRNP3 DDIT4L DDX6 DENND1B
DNAAF4 DNAJC2 DOCK4 DUS2 EARS2 EBF1 ECE1 EHD1 EHMT1 ELK3 EMP1 ENPP3 EPRS1 ERICH3 EXD1 EXOC3 EXOC6B EXOSC8 FAM149B1 FAM3D FFAR2 FGF10 FGF18 FIRRM FKBP7
FOSL1 FOXA1 FOXK1 GATAD2B GCSAM GFPT1 GLTP GOLGA2 GPATCH4 GPBP1 GPR146 GPR17 GRK5 GTF2H4 GTF3C1 GTPBP2 GUCA1B HAPLN2 HDAC10 HDLBP HINFP HLA-G HORMAD2 HSPA14 IAPP
IFNB1 IFT57 ING3 INO80B ISY1-RAB43 ITGAV ITPKB JAG1 KCNA4 KCNJ14 KCNK5 KIF2C KMT2C KRT16 LARP7 LIMA1 LIMCH1 LIMK2 LMAN1 LOXL4 LRP1 LRP1B LRRC59 LRRC69 LRRTM3
LTO1 LUC7L2 LURAP1L MAD1L1 MAGI1 MAP2K7 MAP4K4 MAPK6 MARF1 MED21 MEOX2 METTL2A MITF MLEC MLLT1 MS4A3 MYO1F NBAS NCK1 NDE1 NEK4 NEK8 NKAP NKD2 NMBR
NODAL NRDC NSMCE1 OR10J5 P2RY12 PAN3 PARP9 PCDHA11 PDCD4 PEAK1 PER3 PFDN5 PHF20L1 PI16 PIGR PLAUR PLEKHA4 PLEKHA5 PLPP3 POLB PPCDC PPM1J PPP3R1 PRELID2 PRKD2
PSMA8 PSMD11 PTDSS1 PUM1 RABEP2 RAD50 RAD54L RAD54L2 RAE1 RAPGEF1 RAPSN RASA1 RASSF10 RBM10 RBM45 RBMS1 REXO1 RHAG RIPK1 RNF121 RNF169 RPA2 RPL9 RPUSD4 RSPO4
SAPCD1 SDCCAG8 SEM1 SEPTIN7 SERPINB1 SFTPD SIRPA SIX5 SLC15A3 SLC17A2 SLC25A23 SLC25A31 SLC5A2 SLC5A8 SLC61A1 SLC6A1 SLCO4C1 SLTM SMPD3 SNRNP48 SNX12 SNX20 SORT1 SOS1 SPESP1
SRP19 SRP72 ST6GALNAC2 STRADA STYX SUGP2 SUV39H2 SYCP1 TAP1 TBL3 TCEA3 TCF4 TCTN3 TELO2 TENT2 TFPI2 THBD TLR7 TMA16 TMCC1 TMCO6 TMEM161A TNFAIP2 TNPO3 TRABD2B
TRAF3 TREH TRIM8 TRIP12 TRNAU1AP TRPC4 TSEN2 UBE2Z UPF2 USP27X USP50 VCP VPS35 VPS51 WASHC5 WWC1 XCR1 YBX3 YIPF3 ZC2HC1C ZMYND8 ZNF575 ZNF585A ZNF622 ZP3

Set: RAGE_knockout_268_GDS3755
Study: GDS3755
